Organism: Homo sapiens
Source: Enrichr library LINCS L1000 Chem Pert
Set type: genes differentially expressed after treatment with a drug or compound
Resource: https://clue.io/

Up-regulated or higher (122):
- ABR (ABR activator of RhoGEF and GTPase)
- ADAM20 (ADAM metallopeptidase domain 20)
- AGO2 (argonaute RISC catalytic component 2)
- ALDH18A1 (aldehyde dehydrogenase 18 family member A1)
- ALOX5AP (arachidonate 5-lipoxygenase activating protein)
- ANGPT2 (angiopoietin 2)
- ANXA11 (annexin A11)
- AP1S1 (adaptor related protein complex 1 subunit sigma 1)
- APBA1 (amyloid beta precursor protein binding family A member 1)
- APOE (apolipoprotein E)
- ARFGAP1 (ARF GTPase activating protein 1)
- ARHGAP12 (Rho GTPase activating protein 12)
- ARHGEF3 (Rho guanine nucleotide exchange factor 3)
- ARIH1 (ariadne RBR E3 ubiquitin protein ligase 1)
- ARSD (arylsulfatase D)
- ASAH1 (N-acylsphingosine amidohydrolase 1)
- ATF1 (activating transcription factor 1)
- ATF2 (activating transcription factor 2)
- ATP1A1 (ATPase Na+/K+ transporting subunit alpha 1)
- ATP1B1 (ATPase Na+/K+ transporting subunit beta 1)
- ATP2A3 (ATPase sarcoplasmic/endoplasmic reticulum Ca2+ transporting 3)
- AZIN1 (antizyme inhibitor 1)
- B4GALT4 (beta-1,4-galactosyltransferase 4)
- BBS9 (Bardet-Biedl syndrome 9)
- BTNL2 (butyrophilin like 2)
- C11orf71 (chromosome 11 open reading frame 71)
- C2CD5 (C2 calcium dependent domain containing 5)
- CACYBP (calcyclin binding protein)
- CALU (calumenin)
- CARMIL1 (capping protein regulator and myosin 1 linker 1)
- CBLL1 (Cbl proto-oncogene like 1)
- CBX3 (chromobox 3)
- CCDC106 (coiled-coil domain containing 106)
- CCDC59 (coiled-coil domain containing 59)
- CCL25 (C-C motif chemokine ligand 25)
- CD47 (CD47 molecule)
- CD80 (CD80 molecule)
- CDC20 (cell division cycle 20)
- CDH3 (cadherin 3)
- CDHR1 (cadherin related family member 1)
- CELF2 (CUGBP Elav-like family member 2)
- CEP72 (centrosomal protein 72)
- CHRNG (cholinergic receptor nicotinic gamma subunit)
- CLDN7 (claudin 7)
- CLN8 (CLN8 transmembrane ER and ERGIC protein)
- COL4A3 (collagen type IV alpha 3 chain)
- CXCR5 (C-X-C motif chemokine receptor 5)
- CYP1A2 (cytochrome P450 family 1 subfamily A member 2)
- DCAF11 (DDB1 and CUL4 associated factor 11)
- DDX18 (DEAD-box helicase 18)
- DHRS7 (dehydrogenase/reductase 7)
- DLEC1 (DLEC1 cilia and flagella associated protein)
- EIF4E (eukaryotic translation initiation factor 4E)
- EMC7 (ER membrane protein complex subunit 7)
- EPB41L2 (erythrocyte membrane protein band 4.1 like 2)
- EPB41L3 (erythrocyte membrane protein band 4.1 like 3)
- EPOR (erythropoietin receptor)
- EPS8 (EGFR pathway substrate 8, signaling adaptor)
- ERLIN1 (ER lipid raft associated 1)
- FAIM (Fas apoptotic inhibitory molecule)
- FGF14 (fibroblast growth factor 14)
- FOXI1 (forkhead box I1)
- FSHR (follicle stimulating hormone receptor)
- G3BP1 (G3BP stress granule assembly factor 1)
- GFPT1 (glutamine--fructose-6-phosphate transaminase 1)
- GPR22 (G protein-coupled receptor 22)
- GTF2H2B (general transcription factor IIH subunit 2B (pseudogene))
- HDC (histidine decarboxylase)
- HEMK1 (HemK methyltransferase 1, mitochondrial release factors N(5)-glutamine)
- HNF4G (hepatocyte nuclear factor 4 gamma)
- HSD17B11 (hydroxysteroid 17-beta dehydrogenase 11)
- IDH2 (isocitrate dehydrogenase (NADP(+)) 2)
- IER3IP1 (immediate early response 3 interacting protein 1)
- IGLV6-57 (immunoglobulin lambda variable 6-57)
- IL17RC (interleukin 17 receptor C)
- IL22RA1 (interleukin 22 receptor subunit alpha 1)
- ITGB3 (integrin subunit beta 3)
- JPT2 (Jupiter microtubule associated homolog 2)
- KIF18B (kinesin family member 18B)
- KIF5B (kinesin family member 5B)
- KXD1 (KxDL motif containing 1)
- LAP3 (leucine aminopeptidase 3)
- LOXL3 (lysyl oxidase like 3)
- MYO10 (myosin X)
- MYO9B (myosin IXB)
- NABP1 (nucleic acid binding protein 1)
- NEUROG3 (neurogenin 3)
- NNT (nicotinamide nucleotide transhydrogenase)
- NOTCH1 (notch receptor 1)
- NOX4 (NADPH oxidase 4)
- NPBWR2 (neuropeptides B and W receptor 2)
- NR2F6 (nuclear receptor subfamily 2 group F member 6)
- NTRK2 (neurotrophic receptor tyrosine kinase 2)
- PHKB (phosphorylase kinase regulatory subunit beta)
- PMM2 (phosphomannomutase 2)
- PMP22 (peripheral myelin protein 22)
- PMPCA (peptidase, mitochondrial processing subunit alpha)
- PNLIPRP2 (pancreatic lipase related protein 2 (gene/pseudogene))
- POLR1HASP (POLR1H antisense, pseudogene)
- PPP1CA (protein phosphatase 1 catalytic subunit alpha)
- PRCP (prolylcarboxypeptidase)
- PTK2B (protein tyrosine kinase 2 beta)
- PTPN21 (protein tyrosine phosphatase non-receptor type 21)
- RAC2 (Rac family small GTPase 2)
- RAP1GAP (RAP1 GTPase activating protein)
- SGF29 (SAGA complex associated factor 29)
- SHB (SH2 domain containing adaptor protein B)
- ST3GAL6 (ST3 beta-galactoside alpha-2,3-sialyltransferase 6)
- SYK (spleen associated tyrosine kinase)
- TAFAZZIN (tafazzin, phospholipid-lysophospholipid transacylase)
- TRPM3 (transient receptor potential cation channel subfamily M member 3)
- ULK2 (unc-51 like autophagy activating kinase 2)
- XBP1 (X-box binding protein 1)
- XPNPEP2 (X-prolyl aminopeptidase 2)
- ZNF839 (zinc finger protein 839)
- ZNF84 (zinc finger protein 84)
- ZNF93 (zinc finger protein 93)
- ZNHIT1 (zinc finger HIT-type containing 1)
- ZNRF4 (zinc and ring finger 4)
- ZP2 (zona pellucida glycoprotein 2)
- ZPBP (zona pellucida binding protein)
- ZRSR2 (zinc finger CCCH-type, RNA binding motif and serine/arginine rich 2)

Down-regulated or lower (38):
ABAT, ABCA1, ADAM17, ANO10, AP3S2, APMAP, ARHGAP25, ASS1, ATP2B2, CD320, CD81, CDK5R1, CEP135, CLEC7A, CMA1, CREBL2, CTAG2, CTNNA1, DKFZP434A062, DUSP1, EED, EGFR, ERGIC3, FPGS, HLA-DMA,
HLA-DRA, HROB, IDH3G, LINC01565, LSR, MBOAT7, OXCT1, PKLR, PTPN1, RETREG2, STAT5B, TGM2, TIMM17B

Gene set: CPC014 A375 6H-BRD-U25771771-10.0
